Organism: Homo sapiens
Source: Harmonizome dataset LINCS L1000 CMAP CRISPR Knockout Consensus Signatures
Set type: gene perturbation
Association: gene-gene associations by differential expression of gene A following perturbation of gene B
Measurement: gene expression by L1000 assay

Increased expression (250):
S100A8, KRT7, KYNU, COG7, CSTA, AQP3, NFATC3, PERP, CD40, GNAS, CXCL12, GABRP, FABP4, ANGPT1, RRAGA, ALCAM, ANXA1, S100A9, KRT15, SYNGR3, KRT23, KRT5, PEG10, THBS1, HSPA1A,
HBD, HTRA1, DKK1, L1CAM, MSMO1, TBC1D9, MMP9, BASP1, PDGFC, SMC1A, FN1, CYP1B1, SLC5A6, SLC38A1, TOB1, OAT, LITAF, SLC6A14, ELK3, NEFH, DYNLL1, MEIS1, TARP, CTSD, PHLDA1,
ALOX15B, GAS1, CEP15, KRT14, TRIM29, CITED2, GLOD4, TFPI2, FLNA, PCSK1N, PDGFRA, ZNF185, ECM1, TUBA1A, HOXB2, TUBB6, ACP5, TACSTD2, LY75, TAGLN3, PROM1, TIMP1, DPYD, RANBP6, STEAP3,
HOPX, ITGAE, NIBAN1, MYH10, CDC42EP3, MYBL1, BAX, RTN2, FABP5, AMIGO2, PLXNB2, GPX3, INA, MSMB, TSPAN4, SCPEP1, NCOA3, CYP4B1, SLC43A3, HACD1, SNAI2, CHFR, FSCN1, SQLE, PXDC1,
AMOTL2, PLD3, BEX4, CD38, IGSF3, CEMIP, NXN, THBS2, PSCA, OPN3, MGLL, ANXA3, FSD1, DLK1, PTGER4, LBH, SLPI, RRS1, PFKP, DENND1B, SIK1, ACP2, CD58, IGFBP4, SRPX,
APOD, CD52, TFPI, DGKA, ARNT2, C7, DAAM1, LCN2, CMAHP, KRT17, INAVA, RRAGD, XIC, CALML5, PALLD, TIMM22, NT5E, KLK11, AREG, CYP1A1, DLST, BLVRB, KRT81, RTN1, GARS1,
LYPD3, GNE, SGCE, RND3, SCGB2A1, ALB, IFT25, FEZ1, ZNF652, CHGB, SINHCAF, ITGB2, SLC39A8, CYB5R1, NUAK1, CCN5, MINPP1, DEFA4, CLGN, CHIT1, GPRC5A, MMP7, PPP1R3C, DDX3X, PRDX4,
DEFB1, G6PD, LRIF1, PIP5K1A, CCNA2, AASDHPPT, NOTCH2, ADH1B, CYP27B1, PLCXD1, PRSS8, DPYSL2, NDFIP1, ANXA6, MAP1LC3B, MAGEH1, HLA-DQA1, MBD2, CD59, LYZ, MUC5AC, TSPYL5, SMURF2, GALNT14, NBEA,
PBX3, MT1G, MT1E, KCTD12, CYP51A1, GADD45A, AHSP, GOLT1B, NME1, MBOAT2, TRAPPC2, HAUS3, PDLIM2, MICB, G0S2, PPL, KLF10, INHBB, MARCO, EPHA2, BLNK, PLIN2, CLIC3, GLIPR1, AOX1,
MUC16, SOCS2, VPS4B, TGFA, MT2A, PAPSS2, NPAS2, DNAJC6, IL10RB, PTPRK, RECK, P2RX5, VTCN1, VOPP1, NELL1, ELF5, TPBG, ATP6V1H, ARHGEF9, CCL19, SLC25A32, PCDH9, PAK4, LGALS1, ARMCX1

Decreased expression (250):
EIF1AY, PAK1, RPS4Y1, KDM5D, AKAP8, SPINK1, TFF3, PUF60, ZDHHC6, RGS5, SEMA6A, KRT20, TBX3, OXA1L, KCNJ2, IFIT1, CDH17, AGR2, INSR, IFI44L, STXBP2, COL1A2, IFITM1, DDX3Y, DACH1,
MTMR11, COL5A2, AKR1C3, PLAAT3, CD93, MSX1, LGR5, AGT, TSPAN8, NQO2, CALML4, SH3BP4, EPCAM, RPS6KA5, SATB2, FBN2, HEPH, MPPED2, GRIA2, AGAP1, GAB2, ATP1A2, CLNS1A, ENPEP, NRN1,
PTP4A3, FZD5, SCD5, KCNJ15, HEY1, MATN2, FABP1, PLAT, COL3A1, CHEK2, FLOT1, EEF1D, PTCH1, IFITM2, CFB, OPHN1, L1TD1, HP, SLC4A4, GPC3, PGGHG, MEP1A, QKI, BIN1, FCER1G,
CFI, LGALS3BP, SHTN1, ACSL5, SLC26A3, MTUS1, CLIC4, MX1, ABCC4, SPINK4, PRDX2, SERPINA1, IMPA2, ASPA, PLSCR4, MRPS30, CXCL5, RAB15, OLFM4, TNIK, WDFY3, SPON1, FOXF1, MYO5C, SERPINI1,
OAS1, TNFAIP6, PLPP1, CCL20, REG1A, TENT5A, VIL1, TAC1, TPSAB1, PODXL, TOX3, PLP1, JARID2, GPC4, IFI6, PELI2, GPA33, MET, BMP2, CD320, SLC7A11, TBC1D12, GPM6B, CXADR, STXBP6,
APOLD1, AUTS2, EDNRB, RSRP1, SERINC5, SRSF6, AMDHD2, RGS1, PTPRD, CHKB, FBXO11, HERC6, GUCY2C, HEY2, RUBCNL, LGALS4, LUC7L3, CXCL14, TKTL1, RBM39, SOX17, PTH2R, EPS8, NTS, SERPINB9,
HNRNPH1, PCSK5, PROCR, VPS35, SLC25A13, EPPK1, WDR6, SYBU, PTN, PPFIA1, RAB40B, SI, AMACR, BCL2L14, ADGRL3, CCNB1, CALCA, OAS3, GIPC2, CRIP1, ZHX2, OLFML2B, TGFB3, UGT8, IL1R2,
NAT1, GPX2, ISG15, PPARG, FNDC3B, MTCL1, MBD1, CLCA1, DST, FCGBP, HNRNPA1, RSF1, ELOVL5, PDZK1, RAPGEF5, ARHGAP32, CPA3, RGS3, PNN, GPR37, JCHAIN, SULT1C2, MNDA, MUC13, EGLN3,
PTPRG, HERC5, PENK, RNF186, GOLGA8A, FCGR3B, UGT2B17, S100B, HGF, NME3, ALDOC, WFDC2, CYC1, IRF7, CBX1, NDUFV1, PLA1A, TCF12, TMEM47, WIF1, ALDH7A1, SLC3A1, PLCE1, PI3, GLA,
ANOS1, BST2, NR4A2, NINJ1, FRS2, ALDH1A2, UNC13B, ID2, KHDRBS3, LOX, PTK2, TRIM22, HNRNPA3, IFI27, SPC25, FAM13A, SLC12A7, ADAP1, EPHB2, TLR2, RSAD2, MERTK, P2RY14, MYO6, CACNB2

Gene set: IFNB1
interferon, beta 1, fibroblast.  (NCBI Entrez Gene Database, 3456)
Link: https://ncbi.nlm.nih.gov/gene/3456
